Ivabradine (hydrochloride)_SW480
Homo sapiens, Harmonizome dataset Tahoe Therapeutics Tahoe 100M Perturbation Atlas

Ivabradine (hydrochloride) perturbation in SW480 cell line (Tahoe Therapeutics)

Set type: drug perturbation
Association: gene-drug perturbation associations by differential expression of gene following drug perturbation
Measurement: gene expression by RNA-seq

Increased expression (100):
RPS3 PABPC1 EEF2 HSP90AB1 ENO1 ESYT2 PDGFA RPS12 NPM1 PPFIBP1 TMSB10 OGA P4HA1 ZNF292 EIF1 GOLGA4 OXR1 RPL37A RPS6 RPLP1 PCBP2 RPS8 ERRFI1 ARHGEF12 RPL23
ITPR2 RPL26 LUC7L3 CD46 AKAP9 RPL12 ABHD2 MORF4L2 HSP90B1 KMT2E GAPDH TXNIP DDIT4 RPL4 PRAG1 UBA6 CEMIP2 ITGA6 KPNB1 RACK1 GARS1 KMT2C RPS19 EIF4B RPL7
SNX9 VIM BHLHE40 RPS27A RPL5 MYH9 RPS2 YEATS2 SET RPL18 RPL3 RASSF6 PRRC2C PTMA HNRNPA1 ETNK1 LOC112694756 RPL11 ROBO1 CTNND1 PAFAH1B1 CCDC82 RPS17 BIRC6 BRWD3
ASAP2 PGK1 TMEM41B RBM39 AFDN TAF15 PDE8A EIF4A1 PERP NIPSNAP2 SRP54 TGFBR2 RPL19 SETD5 RPS4X SF3B2 DSPP AHNAK AVL9 MGAT5 RPL37 PCM1 RERE EXOC1 RNF149

Decreased expression (100):
- ROBO2 (roundabout guidance receptor 2)
- NAV2 (neuron navigator 2)
- INTS6 (integrator complex subunit 6)
- VCL (vinculin)
- CDH13 (cadherin 13)
- SDK1 (sidekick cell adhesion molecule 1)
- ASPH (aspartate beta-hydroxylase)
- CCND1 (cyclin D1)
- SLC5A3 (solute carrier family 5 member 3)
- SLC38A2 (solute carrier family 38 member 2)
- ADGRL2 (adhesion G protein-coupled receptor L2)
- IMMP2L (inner mitochondrial membrane peptidase subunit 2)
- WWOX (WW domain containing oxidoreductase)
- HSP90AA1 (heat shock protein 90 alpha family class A member 1)
- ANO1 (anoctamin 1)
- RAD51B (RAD51 paralog B)
- PDE4D (phosphodiesterase 4D)
- GMDS (GDP-mannose 4,6-dehydratase)
- EXOC4 (exocyst complex component 4)
- MRPS6 (mitochondrial ribosomal protein S6)
- CDK6 (cyclin dependent kinase 6)
- TRMT11 (tRNA methyltransferase 11)
- SKAP1 (src kinase associated phosphoprotein 1)
- NPAS2 (neuronal PAS domain protein 2)
- UBAP2 (ubiquitin associated protein 2)
- HNRNPA2B1 (heterogeneous nuclear ribonucleoprotein A2/B1)
- FRMD5 (FERM domain containing 5)
- FHIT (fragile histidine triad diadenosine triphosphatase)
- ZSWIM6 (zinc finger SWIM-type containing 6)
- MAML2 (mastermind like transcriptional coactivator 2)
- TAS2R14 (taste 2 receptor member 14)
- SNTB1 (syntrophin beta 1)
- ZBTB20 (zinc finger and BTB domain containing 20)
- PDLIM5 (PDZ and LIM domain 5)
- CDKAL1 (CDKAL1 threonylcarbamoyladenosine tRNA methylthiotransferase)
- SMURF2 (SMAD specific E3 ubiquitin protein ligase 2)
- EIF4G2 (eukaryotic translation initiation factor 4 gamma 2)
- AGAP1 (ArfGAP with GTPase domain, ankyrin repeat and PH domain 1)
- LRMDA (leucine rich melanocyte differentiation associated)
- GRIK5 (glutamate ionotropic receptor kainate type subunit 5)
- UGGT2 (UDP-glucose glycoprotein glucosyltransferase 2)
- LPP (LIM domain containing preferred translocation partner in lipoma)
- VTI1A (vesicle transport through interaction with t-SNAREs 1A)
- SYT1 (synaptotagmin 1)
- DIAPH2 (diaphanous related formin 2)
- TBL1XR1 (TBL1X/Y related 1)
- PCDH9 (protocadherin 9)
- GNB1 (G protein subunit beta 1)
- NABP1 (nucleic acid binding protein 1)
- NUFIP2 (nuclear FMR1 interacting protein 2)
- BACE2 (beta-secretase 2)
- TIAM2 (TIAM Rac1 associated GEF 2)
- CD44 (CD44 molecule (IN blood group))
- RABGAP1L (RAB GTPase activating protein 1 like)
- LRPPRC (leucine rich pentatricopeptide repeat containing)
- COBL (cordon-bleu WH2 repeat protein)
- CHST11 (carbohydrate sulfotransferase 11)
- ATP1B3 (ATPase Na+/K+ transporting subunit beta 3)
- MTAP (methylthioadenosine phosphorylase)
- TIMP2 (TIMP metallopeptidase inhibitor 2)
- RABGEF1 (RAB guanine nucleotide exchange factor 1)
- TBC1D8 (TBC1 domain family member 8)
- RCOR1 (REST corepressor 1)
- DOCK9 (dedicator of cytokinesis 9)
- CRK (CRK proto-oncogene, adaptor protein)
- CUX1 (cut like homeobox 1)
- PTPRK (protein tyrosine phosphatase receptor type K)
- VOPP1 (VOPP1 WW domain binding protein)
- GALNT18 (polypeptide N-acetylgalactosaminyltransferase 18)
- FUS (FUS DNA/RNA binding protein)
- SLC16A3 (solute carrier family 16 member 3)
- CDK13 (cyclin dependent kinase 13)
- TTC17 (tetratricopeptide repeat domain 17)
- EHBP1 (EH domain binding protein 1)
- VKORC1L1 (vitamin K epoxide reductase complex subunit 1L1)
- COMMD10 (COMM domain containing 10)
- TFRC (transferrin receptor)
- NTSR1 (neurotensin receptor 1)
- EPC2 (enhancer of polycomb 2)
- MYOF (myoferlin)
- RAB7A (RAB7A, member RAS oncogene family)
- TNIK (TRAF2 and NCK interacting kinase)
- PUM3 (pumilio RNA binding family member 3)
- ARHGAP26 (Rho GTPase activating protein 26)
- GRIN2B (glutamate ionotropic receptor NMDA type subunit 2B)
- PRH1 (proline rich protein HaeIII subfamily 1)
- NCEH1 (neutral cholesterol ester hydrolase 1)
- ARHGEF3 (Rho guanine nucleotide exchange factor 3)
- HLCS (holocarboxylase synthetase)
- DNAH14 (dynein axonemal heavy chain 14)
- HUWE1 (HECT, UBA and WWE domain containing E3 ubiquitin protein ligase 1)
- AIG1 (androgen induced 1)
- AEBP2 (AE binding protein 2)
- PRKCA (protein kinase C alpha)
- KPNA4 (karyopherin subunit alpha 4)
- ANXA3 (annexin A3)
- IGF2 (insulin like growth factor 2)
- ARIH1 (ariadne RBR E3 ubiquitin protein ligase 1)
- ANKRD17 (ankyrin repeat domain 17)
- GPHN (gephyrin)
